Organism: Homo sapiens
Source: Harmonizome dataset LINCS L1000 CMAP Chemical Perturbation Consensus Signatures
Set type: small molecule perturbation
Association: gene-small molecule associations by differential expression of gene following small molecule perturbation
Measurement: gene expression by L1000 assay

Increased expression (301):
SMG7, AREL1, GPATCH2L, ZKSCAN8, HNRNPA3P1, ZNF471, RUNX2, PPP4R2, PRPF3, CDC14A, CBLL1, COLGALT2, CDON, GYPA, POLR2B, SULT1A2, REPS2, GAD1, LGALS3, PAQR3, CEMIP2, GYPE, SCARB2, ZNF157, ZNF550,
HERC4, F2RL3, NEK1, OR2J2, RYR3, VLDLR, RAB9BP1, DPM3, ITGAV, PARM1, LDOC1, DGKE, SLC12A1, AFAP1, CSN2, RHCE, NOTCH2NLA, CMKLR2, SNX29, SNX19, RGS17, MTM1, PTPN4, BTC, LIFR,
GHR, MTMR10, XIAP, SPICE1, DIAPH3, RPS6KA2, ATG2B, TSPAN5, EPRS1, GOLGA6A, SMURF2, CHML, YTHDF1, DKK4, MBD1, RHD, C1orf21, PPM1B, CHRNB4, SYCE1L, CDR1, MINPP1, KLHL20, ARHGAP26, RNF17,
MYCT1, ICAM4, KDELR2, HCN4, EGF, GRIA3, DRD2, MMP2, MOSPD1, IDS, BCAS3, HAUS6, TSPAN3, OR2J3, PIGG, MAGEC3, PGM3, HGF, OGT, CYSLTR1, PLSCR2, DDAH1, HEXA-AS1, MAP4K3, PCDHB1,
RAC1, PTP4A2, POU2F3, ARHGEF7, IL11RA, EPB42, LPIN1, SOCS6, NABP1, FAM13A, PDE5A, CASP6, SRD5A3, CD7, CYP39A1, TOMM70, SPTA1, DDI2, PAFAH2, UGGT1, CCDC186, IFT74, MYH1, GCNT2, ZNF329,
CSN3, STX6, HS3ST3B1, TUBAL3, STC1, TAS2R8, PAIP1, MMP20, SMARCA2, MLLT3, GAPVD1, BPNT1, KRT38, USP53, UXS1, RRN3, PRKCQ, ATAD5, HS3ST3A1, GABRG3, KCNJ3, GCM2, H2AZ1, STAB2, BRAP,
KLHL2, SELENBP1, SCN9A, DKK1, ATG4A, SLC7A2, SMIM7, MC3R, AGO3, GATA1, PRKN, ACSS3, ADD1, KPNA5, WAPL, RCOR3, SPAST, XPNPEP3, TSHR, EIF2D, ACTL8, SLC30A1, AMMECR1, PLA2R1, PGK1,
CCDC47, USP32, CEMIP, SLC35F5, SPTLC3, ZBTB33, MECP2, ZNF749, TGFBR1, MINAR1, IFNA2, PCYT1B, THAP9, REN, SMG7-AS1, SLC5A6, PDK1, ANKRD11, MAF, GS1-600G8.3, PURG, CD3E, FGF20, HEXB, POLG2,
MED14, DIO1, OTUD4, ZNF780B, TAS2R9, SLC15A2, CCPG1, SMC5, OCM2, TRPC5, ATP5ME, CCR4, NONO, DIS3, FLCN, ZNF80, USP2, OPN1SW, EYA1, SEMA3E, GRIK4, ECEL1, H2AP, KLF3-AS1, OLAH,
TAPBP, PIKFYVE, NPVF, CCZ1B, ESR1, KLRB1, UBE2K, TTC28, RCAN1, ADAMTS9, IFNW1, CDCP1, GAN, SUSD6, MTHFD2L, PICALM, TMEM158, CXCL6, PROX1, CYP1B1, KCTD13, NEUROD1, SOCS3, FAM135A, ACAD8,
DNAJB14, ARSJ, ZNF81, MACO1, SLC5A12, BMP6, RARS2, FECH, VSX1, ADARB1, ZNF254, COBL, SCARF1, NMNAT2, STAT1, HBBP1, SMAD5-AS1, KCNMA1, GPM6B, SULT1A1, HIPK3, HERC2P3, HRH4, FBXO7, GSTA3,
SLC25A31, ACSL6, IQCH, TVP23B, RIPK1, MRFAP1L1, SYNCRIP, TRPA1, HCRTR1, SLC26A3, AGBL3, GABRA2, SRGAP3, SSX2IP, RBBP7, MYH4, NR2C2, RINT1, DCAF8, LEPR, IL2RG, ZC3H11A, HERC3, ZNF223, BPESC1,
PRLR

Decreased expression (302):
MYO15A, TINF2, POLR2E, TBCB, SARS2, BCL2L2, SPRR2B, MDFI, GNAO1, VAPB, GFUS, TGM1, COG4, ASH2L, GPX1, JMJD7, CYP2C18, LIG1, PTGES2, PNLIPRP1, ARHGAP44, PARL, RFC2, GLI3, GPRIN2,
MUC6, TOP6BL, VSNL1, BCS1L, AARSD1, DMAC2, MACROH2A2, SNX10, PRMT5, SPRR1A, DKK3, TNPO2, PAFAH1B3, RASAL1, ABR, PTAFR, ZDHHC13, LILRA3, PIGB, CFAP20, CSK, CHMP6, PSMB5, NT5C, PADI1,
C1QTNF3, CCND1, TRPC4AP, MEST, FBL, EPS8L2, B4GALT7, UBIAD1, MIS18A, MYBPC3, CORO1B, SCMH1, GET1, PITX1, FXYD2, MMP14, WARS2, SCEL, NHEJ1, B4GAT1, LPP, ETHE1, KIF5C, ZNF16, SLC1A2,
B3GNT4, NADSYN1, SFMBT1, ABCA6, ARMC6, TIMM13, MECR, PSMD8, TMED9, PCSK6, GMPR2, ESD, THAP3, AHNAK2, MAGEL2, NFKBIL1, SIRT6, NIPSNAP1, ZNF33B, LSM6, SPRR1B, RPL36, PCDHB6, SLC8A2, HRAS,
RASL12, CDKN1A, SAE1, RARRES2, GH2, DYNC1I2, ARHGAP15, UNC93B1, SIGLEC15, PUS1, CERS4, SLC6A11, ABHD4, BARX2, JPT1, MT1E, HNRNPF, SMARCE1, ZFTRAF1, GSTP1, LRRC61, ABT1, TFF2, MRPS7, EIF2B5,
ZNF536, CLNS1A, DLG4, ZKSCAN7, SLC7A10, OXA1L, ZNF804A, SLFN12, RPS6KA4, DTX2, SALL2, PNMA8A, IL10RB, LSR, CPN1, SNHG14, VPS13D, BEX1, TYRO3, GNL3, MYL10, TUBA8, EFNA3, MRPS28, GIPC1,
CD70, ZNF146, LRFN3, MRPL11, FDXR, PRMT2, OCA2, SLURP1, TRAK1, FAM32A, CD79B, RAB3A, ADA, OGFR, MGAT1, IGFLR1, C1orf116, ARFIP2, CEBPA, MAPKAPK3, PRMT1, GABRA1, WDR55, VPREB3, IRF5,
DSG3, RPLP2, FUT3, VILL, RECQL5, YBX3, CDKL2, TMPRSS11D, SPP1, FASTKD4, RGCC, TOX4, SST, PNKP, VPS8, BBC3, CYP3A5, ATP5MC2, GLTP, TOLLIP, C12orf43, GAB2, NRXN1, ATP2B2, SASH1,
SIRPA, IGFALS, LY6D, MSL1, MRPS27, ACTR1B, RHOD, CRCT1, KRT6A, USP13, PROCR, RAB6B, B4GALT2, SLC31A2, LGALS4, EDEM1, PSMD3, WSB2, MYO5A, FAM216A, FBXL2, RRM1, ATAT1, NEDD8, PJA1,
FUT2, GNAI2, MTG1, PPP6R2, CDK14, CDC123, BRMS1, ACAD10, PHF7, LIPE, TOMM40, RPL13, DZANK1, RBM23, FSHB, CDK5R1, RNF31, EVPL, PKP3, ITPA, VRTN, MRPL23, SLC29A3, ARF5, ILK,
CACNB3, ATP6V0B, TYW1, RBM3, CPSF4, RBM17, TRIP10, FUZ, GSTA4, PGAP4, ZBTB48, CUEDC2, KRT16, NLE1, B2M, MZT2A, MMACHC, CYFIP2, INA, CD83, CYBC1, CLEC10A, SLC37A1, RANBP3, DENND5A,
RAB38, FOLR2, SLC22A17, TCTN2, PIEZO1, PLPPR3, NIT1, MED1, MYO19, BDH1, NDUFAF1, MRPS18A, FAM174C, FRY, TCEAL2, SPRR3, PCID2, RAB3B, TDP1, ERCC1, LMTK1, NINJ1, RNF8, SLC66A1, CNTNAP1,
RPP38, EIF3K

Set: BRD-K84178479
